Gene list: Pamoic Acid
Species: Homo sapiens
Database: Harmonizome dataset DeepCoverMOA Drug Mechanisms of Action
Description: A dicarboxylic acid that has formula C23H16O6. (Chemical Entities of Biological Interest Ontology, CHEBI_50186)
Link: https://pubchem.ncbi.nlm.nih.gov/compound/8546
Set type: drug perturbation
Association: gene-small molecule associations by differential expression of gene following small molecule perturbation
Measurement: protein expression by mass spectrometry

High expression (100):
C7, FBXW2, CELSR3, B2M, SH3YL1, BBS9, MT-ATP6, MARCHF7, FBXL6, RNF223, ARNT2, KMT2B, EED, CDCA4, GALNT5, MSANTD3, CDKN3, ABCA12, RUNDC1, CBFA2T2, PAFAH1B2, NFYA, ZNF746, C6orf62, ANKRD39,
EHF, SLC16A10, ITGB3BP, SLC25A32, PRDX4, FRG1, TOMM7, DCLRE1C, MYH2, POMT1, BHLHA15, PES1, RPL30, POLR2K, LSM1, BCLAF3, NDUFA6, FZD3, RPA2, CLN3, NFIB, DUSP7, RELCH, COL6A3, ANKRD26,
HERC3, TUB, EPHA4, HTD2, BRD3, NDRG2, LRP11, NUDT16, SLC3A2, SLC29A1, CBX5, PIR, CEPT1, REEP1, HRH1, ACTL8, QTMAN, HNF4A, IFFO2, GID4, NUDT15, UTP23, MVB12B, ZNF593, DNAJC22,
SPEG, BSG, SRCIN1, POLR1D, METAP1D, ZNF624, DR1, DOHH, PDCD10, FAM241A, REXO2, LAMA5, GVINP1, RBM4B, CLIP4, GTF3A, DST, HNRNPA2B1, ADPGK, CLTCL1, ACTBL2, LIMK2, DEGS1, CEP104, ATG4B

Low expression (98):
PIP OSTF1 HSBP1 ZNF76 LASP1 VMA21 SLC25A30 KMT5C SMCR8 RBMS1 PROS1 HAL ELL3 ABRACL ZFYVE21 TMEM87B RWDD2B DEPDC7 TAF1D STARD3 AZGP1 PACRGL ZNF267 LTBR SLC26A6
ZNF319 CHKB SNTB1 SUCO CNIH4 MCOLN3 IKZF5 NOMO1 ALPK1 HPS1 ZNF808 SNAP91 RNF19B UHMK1 ZNF14 MFSD8 FERRY3 ADIRF ATF1 LAPTM4A NRP1 NCKAP5L NHP2 CEP295 HYAL2
SFR1 STEAP2 RNF7 RPP25 OBSL1 ZMAT3 PRDM16 PIGU RANBP17 TRAF3 TTC39B ULBP3 YIF1A VASN SPATA7 C9orf72 MOB3A PTPN18 YBX3 KCTD5 PEX2 SELENOH LIPH ODAD2 AGPAT2
POLE4 ZNF616 SP4 CLN8 CASTOR2 CERS5 DOLK SBSN F13A1 TRIM23 TMEM98 LRP4 TMC6 SLC35A3 TENM2 TULP3 CMC1 TMEM263 SLC1A1 UBL3 AASS ADAT1 ACSL6
